CPD002 MCF7 24H-gefitinib-10.0
Homo sapiens, Enrichr library LINCS L1000 Chem Pert

Set type: genes differentially expressed after treatment with a drug or compound
Resource: https://clue.io/

Up-regulated or higher (78):
- H2BC8 (H2B clustered histone 8)
- GAPDH (glyceraldehyde-3-phosphate dehydrogenase)
- KRT16 (keratin 16)
- ABCA5 (ATP binding cassette subfamily A member 5)
- JUN (Jun proto-oncogene, AP-1 transcription factor subunit)
- ZSCAN32 (zinc finger and SCAN domain containing 32)
- CHMP1A (charged multivesicular body protein 1A)
- MLN (motilin)
- CHIC2 (cysteine rich hydrophobic domain 2)
- HTR5A (5-hydroxytryptamine receptor 5A)
- LGALS8 (galectin 8)
- ATP8B2 (ATPase phospholipid transporting 8B2)
- BRCA2 (BRCA2 DNA repair associated)
- ZWINT (ZW10 interacting kinetochore protein)
- RRP1B (ribosomal RNA processing 1B)
- ZXDC (ZXD family zinc finger C)
- IL16 (interleukin 16)
- MARS1 (methionyl-tRNA synthetase 1)
- IFNGR1 (interferon gamma receptor 1)
- APOC4 (apolipoprotein C4)
- STUB1 (STIP1 homology and U-box containing protein 1)
- BMAL1 (basic helix-loop-helix ARNT like 1)
- ADCY9 (adenylate cyclase 9)
- TAPBPL (TAP binding protein like)
- ITPR1 (inositol 1,4,5-trisphosphate receptor type 1)
- NRIP3 (nuclear receptor interacting protein 3)
- UBR7 (ubiquitin protein ligase E3 component n-recognin 7)
- CXCR1 (C-X-C motif chemokine receptor 1)
- ALOX5AP (arachidonate 5-lipoxygenase activating protein)
- OGFRL1 (opioid growth factor receptor like 1)
- ENSA (endosulfine alpha)
- ABI2 (abl interactor 2)
- TAOK2 (TAO kinase 2)
- CLU (clusterin)
- PKIG (cAMP-dependent protein kinase inhibitor gamma)
- IFT81 (intraflagellar transport 81)
- TFAP2A (transcription factor AP-2 alpha)
- ATXN2L (ataxin 2 like)
- LMO4 (LIM domain only 4)
- ALDH7A1 (aldehyde dehydrogenase 7 family member A1)
- ARHGAP26 (Rho GTPase activating protein 26)
- HNRNPA3 (heterogeneous nuclear ribonucleoprotein A3)
- MIA2 (MIA SH3 domain ER export factor 2)
- PPIA (peptidylprolyl isomerase A)
- KNL1 (kinetochore scaffold 1)
- PHKA1 (phosphorylase kinase regulatory subunit alpha 1)
- AKR1C3 (aldo-keto reductase family 1 member C3)
- PRPF4 (pre-mRNA splicing tri-snRNP complex factor PRPF4)
- TBC1D1 (TBC1 domain family member 1)
- CYP2E1 (cytochrome P450 family 2 subfamily E member 1)
- ANKRD12 (ankyrin repeat domain 12)
- ITSN2 (intersectin 2)
- CEP68 (centrosomal protein 68)
- ZXDB (zinc finger X-linked duplicated B)
- IDUA (alpha-L-iduronidase)
- PPP1CA (protein phosphatase 1 catalytic subunit alpha)
- NPHP4 (nephrocystin 4)
- CLN3 (CLN3 lysosomal/endosomal transmembrane protein, battenin)
- PDE4DIP (phosphodiesterase 4D interacting protein)
- NRXN2 (neurexin 2)
- ABR (ABR activator of RhoGEF and GTPase)
- ADH5 (alcohol dehydrogenase 5 (class III), chi polypeptide)
- DRD1 (dopamine receptor D1)
- HSPA1L (heat shock protein family A (Hsp70) member 1 like)
- MAP3K7 (mitogen-activated protein kinase kinase kinase 7)
- IL22RA1 (interleukin 22 receptor subunit alpha 1)
- B9D2 (B9 domain containing 2)
- ECPAS (Ecm29 proteasome adaptor and scaffold)
- MPZL1 (myelin protein zero like 1)
- PPFIBP2 (PPFIB scaffold protein 2)
- CBFA2T2 (CBFA2/RUNX1 partner transcriptional co-repressor 2)
- CD81 (CD81 molecule)
- KIAA0319L (KIAA0319 like)
- LOC100170939
- ABCA6 (ATP binding cassette subfamily A member 6)
- SLC35A3 (solute carrier family 35 member A3)
- NUDT21 (nudix hydrolase 21)
- ULK2 (unc-51 like autophagy activating kinase 2)

Down-regulated or lower (29):
AQP1, ARHGAP35, ASMT, ATP6V0E1, ATPAF2, BCLAF1, BMP8A, CBLB, CFLAR, DCTN5, DLG3, DR1, EN1, ERBB2, FAM215A, FKBP1A, GOSR1, JADE2, NT5DC2, PCMT1, PIP4K2B, RAI14, TIPARP, VAT1, WASF3,
ZNF783, ZNF79, ZNHIT2, ZNHIT6
